Set: BRD-A09472452_flecainide_VCAP_24.0_h_10.0_um
Species: Homo sapiens
Database: Harmonizome dataset LINCS L1000 CMAP Signatures of Differentially Expressed Genes for Small Molecules
Set type: small molecule perturbation
Association: gene-small molecule associations by differential expression of gene following small molecule perturbation
Measurement: gene expression by L1000 assay

Increased expression (78):
1060P11.3, AARS1, AGR2, ALCAM, APOD, ARHGEF2, ASNS, ATF4, BTG1, C3, CARS1, CBS, CEBPB, CEBPG, CHAC1, CLGN, CLIC4, CST3, CSTA, CTH, CYP1B1, DDIT3, DDIT4, DSP, EIF2S2,
EIF4EBP1, EPRS1, FOLR1, FOXO3, GARS1, HERPUD1, IARS1, IGFBP3, INHBA, INHBE, IRS2, KIAA0485, KRT7, LMO2, MARS1, MGP, MKNK2, MTHFD2, NUPR1, PDCD4, PDE4DIP, PENK, PHGDH, PSAT1, RAMP1,
RARRES1, S100P, SARS1, SCGB1D2, SCRG1, SEL1L3, SH3YL1, SHMT2, SLC1A4, SLC30A1, SLC3A2, SLC7A1, SLC7A11, SNHG32, SPATS2L, STC2, TARS1, TFF1, TFF3, TGFBI, TMEM47, TMT1A, TPD52L1, TSC22D3, WARS1,
XPOT, YARS1, YBX3

Decreased expression (28):
ANGPT1, ATP1B1, AURKB, CDC25A, CHEK1, DTL, EIF1AX, F2RL1, FEN1, GINS1, GINS2, HMGCS1, MCM10, MCM4, MCM6, MRPS2, NRG1, NT5DC2, PCDH7, POLE2, POLR2L, PUDP, RRM2, SLBP, SMC1A,
SPINK2, TUBB4B, XPO7
